Gene list: CRCGN016_MCF10A.WT.HP_24H:N10
Species: Homo sapiens
Database: Harmonizome dataset Carcinogenome Chemical Perturbation Carcinogenicity Signatures
Description: urethane 105.29 um perturbation at 24 h in MCF10A.WT.HP (Carcinogenome)
Set type: small molecule perturbation
Association: gene-small molecule perturbation associations by differential expression of gene following small molecule perturbation
Measurement: gene expression by L1000 assay

Increased expression (13):
- ABHD6 (abhydrolase domain containing 6, acylglycerol lipase)
- IDE (insulin degrading enzyme)
- SPAG4 (sperm associated antigen 4)
- SLC5A6 (solute carrier family 5 member 6)
- LGMN (legumain)
- YTHDF1 (YTH N6-methyladenosine RNA binding protein F1)
- CALML5 (calmodulin like 5)
- SLC38A4 (solute carrier family 38 member 4)
- SPDEF (SAM pointed domain containing ETS transcription factor)
- LCE2B (late cornified envelope 2B)
- KRT2 (keratin 2)
- ACSM5 (acyl-CoA synthetase medium chain family member 5)
- PIK3C2G (phosphatidylinositol-4-phosphate 3-kinase catalytic subunit type 2 gamma)

Decreased expression (9):
- CCNB2 (cyclin B2)
- RNF167 (ring finger protein 167)
- KIF14 (kinesin family member 14)
- RNF111 (ring finger protein 111)
- REEP5 (receptor accessory protein 5)
- SORBS3 (sorbin and SH3 domain containing 3)
- DLST (dihydrolipoamide S-succinyltransferase)
- CDC42 (cell division cycle 42)
- FAM114A1 (family with sequence similarity 114 member A1)
